Set: Brg generation involved list genes, PMC6710321 (Table1)
Species: Homo sapiens
Database: Enrichr library Table Mining of CRISPR Studies
Study: PMC6710321
Set type: hits from tables of published CRISPR screens

Genes (10):
ARHGAP11B, ASPM, CDH1, GPSM2, INSM1, PAX6, PTEN, TBC1D3, TMEM14B, TRNP1
